Set: 9-ING-41_A-427
Species: Homo sapiens
Database: Harmonizome dataset Tahoe Therapeutics Tahoe 100M Perturbation Atlas
Description: 9-ING-41 perturbation in A-427 cell line (Tahoe Therapeutics)
Set type: drug perturbation
Association: gene-drug perturbation associations by differential expression of gene following drug perturbation
Measurement: gene expression by RNA-seq

Increased expression (100):
VIM SEMA3A GAPDH HSP90AA1 HSP90AB1 SEMA3C NLGN1 HMGA2 ACTG1 RPS12 SCD PDE4D AREG ANXA1 RPS8 RPS6 RPS3 TPT1 RAB7A ANKRD12 JMJD1C PCDH7 TMSB10 EIF1 ZSWIM6
YAP1 TENM3 DCBLD2 VMP1 BIRC3 RPL37A CUBN NAP1L1 ENO1 PITPNC1 PRDX1 ERC1 ADIPOR2 FTL RPL23 HSP90B1 MMP12 GJA1 RPS23 EHBP1 NFAT5 RPL37 HDAC9 DPYD RACK1
RPS29 EEF2 ROBO2 RPS2 RIMS2 MSRB3 SERPINB2 LOC102724023 RPS27A CNRIP1 ANKS1B LPP POTEF ERBB4 INTS6 RRM2 NEGR1 BPTF MKI67 CALR RPS13 RPL26 PDGFC RPS19 HSPD1
RPL19 RPLP2 IMMP2L ARID1B IPO7 LRRTM4 DST RPL12 PTGES3 HSPB1 CANX SLC38A2 CTNNA1 EPHA5 RPS27 RPL31 TFPI DLC1 RPL34 WWOX BCHE RPL9 ASPH ERBIN SQSTM1

Decreased expression (100):
- MDM2 (MDM2 proto-oncogene)
- CCNL1 (cyclin L1)
- ATP5F1B (ATP synthase F1 subunit beta)
- SLC2A3 (solute carrier family 2 member 3)
- EGLN1 (egl-9 family hypoxia inducible factor 1)
- GARS1 (glycyl-tRNA synthetase 1)
- CXADR (CXADR cell adhesion molecule)
- THOC2 (THO complex subunit 2)
- CDK17 (cyclin dependent kinase 17)
- KDM3A (lysine demethylase 3A)
- H1-0 (H1.0 linker histone)
- LMO7 (LIM domain 7)
- NCOR1 (nuclear receptor corepressor 1)
- ECT2 (epithelial cell transforming 2)
- SLC25A36 (solute carrier family 25 member 36)
- BIRC6 (baculoviral IAP repeat containing 6)
- DKK1 (dickkopf Wnt signaling pathway inhibitor 1)
- TMEM131 (transmembrane protein 131)
- TAF1D (TATA-box binding protein associated factor, RNA polymerase I subunit D)
- WDR43 (WD repeat domain 43)
- ADAM9 (ADAM metallopeptidase domain 9)
- ZNF292 (zinc finger protein 292)
- RAD21 (RAD21 cohesin complex component)
- ADGRG6 (adhesion G protein-coupled receptor G6)
- BRWD3 (bromodomain and WD repeat domain containing 3)
- MARCHF6 (membrane associated ring-CH-type finger 6)
- PTPN12 (protein tyrosine phosphatase non-receptor type 12)
- CNOT2 (CCR4-NOT transcription complex subunit 2)
- AXIN2 (axin 2)
- TNFRSF10B (TNF receptor superfamily member 10b)
- COG5 (component of oligomeric golgi complex 5)
- PPP2R2A (protein phosphatase 2 regulatory subunit Balpha)
- XPO1 (exportin 1)
- NUCKS1 (nuclear casein kinase and cyclin dependent kinase substrate 1)
- PPP2CA (protein phosphatase 2 catalytic subunit alpha)
- HLA-A (major histocompatibility complex, class I, A)
- MON2 (MON2 regulator of endosome-to-Golgi trafficking)
- OGA (O-GlcNAcase)
- ERRFI1 (ERBB receptor feedback inhibitor 1)
- PCBP2 (poly(rC) binding protein 2)
- U2SURP (U2 snRNP associated SURP domain containing)
- EPRS1 (glutamyl-prolyl-tRNA synthetase 1)
- GRB2 (growth factor receptor bound protein 2)
- THOC1 (THO complex subunit 1)
- NUP58 (nucleoporin 58)
- MARS1 (methionyl-tRNA synthetase 1)
- EPB41L2 (erythrocyte membrane protein band 4.1 like 2)
- PPP1CB (protein phosphatase 1 catalytic subunit beta)
- RBM27 (RNA binding motif protein 27)
- CDK19 (cyclin dependent kinase 19)
- GMPS (guanosine monophosphate synthase)
- TIGAR (TP53 induced glycolysis regulatory phosphatase)
- RBPJ (recombination signal binding protein for immunoglobulin kappa J region)
- MDN1 (midasin AAA ATPase 1)
- SPRED2 (sprouty related EVH1 domain containing 2)
- HEATR1 (HEAT repeat containing 1)
- GNAI1 (G protein subunit alpha i1)
- FAM3C (FAM3 metabolism regulating signaling molecule C)
- ARL6IP1 (ARL6 interacting reticulophagy regulator 1)
- SREK1 (splicing regulatory glutamic acid and lysine rich protein 1)
- R3HDM1 (R3H domain containing 1)
- HNRNPA2B1 (heterogeneous nuclear ribonucleoprotein A2/B1)
- MAP3K2 (mitogen-activated protein kinase kinase kinase 2)
- CKAP5 (cytoskeleton associated protein 5)
- USP3 (ubiquitin specific peptidase 3)
- ARHGAP12 (Rho GTPase activating protein 12)
- PIK3C2A (phosphatidylinositol-4-phosphate 3-kinase catalytic subunit type 2 alpha)
- DDB2 (damage specific DNA binding protein 2)
- HSPA5 (heat shock protein family A (Hsp70) member 5)
- GART (phosphoribosylglycinamide formyltransferase, phosphoribosylglycinamide synthetase, phosphoribosylaminoimidazole synthetase)
- SF3B2 (splicing factor 3b subunit 2)
- PAWR (pro-apoptotic WT1 regulator)
- BLTP2 (bridge-like lipid transfer protein family member 2)
- ZFAND6 (zinc finger AN1-type containing 6)
- NR5A2 (nuclear receptor subfamily 5 group A member 2)
- ASNS (asparagine synthetase (glutamine-hydrolyzing))
- NDUFV2 (NADH:ubiquinone oxidoreductase core subunit V2)
- CCNG1 (cyclin G1)
- MSI2 (musashi RNA binding protein 2)
- FAR1 (fatty acyl-CoA reductase 1)
- PCNP (PEST proteolytic signal containing nuclear protein)
- TENT4A (terminal nucleotidyltransferase 4A)
- NEMF (nuclear export mediator factor)
- KIF5B (kinesin family member 5B)
- NCK1 (NCK adaptor protein 1)
- CDCA2 (cell division cycle associated 2)
- OXR1 (oxidation resistance 1)
- ELF2 (E74 like ETS transcription factor 2)
- LSM14A (LSM14A mRNA processing body assembly factor)
- GNA13 (G protein subunit alpha 13)
- TBC1D23 (TBC1 domain family member 23)
- UBE2G1 (ubiquitin conjugating enzyme E2 G1)
- TSC22D2 (TSC22 domain family member 2)
- AP3S1 (adaptor related protein complex 3 subunit sigma 1)
- NOLC1 (nucleolar and coiled-body phosphoprotein 1)
- NKTR (natural killer cell triggering receptor)
- CASC3 (CASC3 exon junction complex subunit)
- IPMK (inositol polyphosphate multikinase)
- GGNBP2 (gametogenetin binding protein 2)
- PNN (pinin, desmosome associated protein)
